famotidine-2029
Homo sapiens, Harmonizome dataset CMAP Signatures of Differentially Expressed Genes for Small Molecules

Set type: small molecule perturbation
Association: gene-small molecule associations by differential expression of gene following small molecule perturbation
Measurement: gene expression by microarray

Increased expression (99):
- ZNRD2 (zinc ribbon domain containing 2)
- BICD2 (BICD cargo adaptor 2)
- ZNF335 (zinc finger protein 335)
- CANT1 (calcium activated nucleotidase 1)
- B4GALT4 (beta-1,4-galactosyltransferase 4)
- SIGLEC5 (sialic acid binding Ig like lectin 5)
- DCTN4 (dynactin subunit 4)
- HR (HR lysine demethylase and nuclear receptor corepressor)
- DGCR11 (DiGeorge syndrome critical region gene 11)
- TTLL4 (tubulin tyrosine ligase like 4)
- H4C11 (H4 clustered histone 11)
- NUP160 (nucleoporin 160)
- AMBRA1 (autophagy and beclin 1 regulator 1)
- FNTB (farnesyltransferase, CAAX box, subunit beta)
- RECQL4 (RecQ like helicase 4)
- LDB1 (LIM domain binding 1)
- BSCL2 (BSCL2 lipid droplet biogenesis associated, seipin)
- DIP2C (DIP2 acetate--CoA ligase C (putative))
- ALDH3B1 (aldehyde dehydrogenase 3 family member B1)
- WDR48 (WD repeat domain 48)
- AP1S1 (adaptor related protein complex 1 subunit sigma 1)
- CEP68 (centrosomal protein 68)
- PSG9 (pregnancy specific beta-1-glycoprotein 9)
- MYF6 (myogenic factor 6)
- FKBP9 (FKBP prolyl isomerase 9)
- BAX (BCL2 associated X, apoptosis regulator)
- PGC (progastricsin)
- ANKRD55 (ankyrin repeat domain 55)
- TRAF3IP3 (TRAF3 interacting protein 3)
- ATP5MG (ATP synthase membrane subunit g)
- GIT1 (GIT ArfGAP 1)
- SIRT3 (sirtuin 3)
- SCCPDH (saccharopine dehydrogenase (putative))
- SLC22A14 (solute carrier family 22 member 14)
- PLIN2 (perilipin 2)
- LRRK1 (leucine rich repeat kinase 1)
- AQP8 (aquaporin 8)
- YWHAH-AS1 (YWHAH antisense RNA 1)
- PPM1G (protein phosphatase, Mg2+/Mn2+ dependent 1G)
- EPX (eosinophil peroxidase)
- RHOT2 (ras homolog family member T2)
- HP1BP3 (heterochromatin protein 1 binding protein 3)
- POFUT1 (protein O-fucosyltransferase 1)
- PPP3R1 (protein phosphatase 3 regulatory subunit B, alpha)
- SETD4 (SET domain containing 4)
- GMDS (GDP-mannose 4,6-dehydratase)
- REC8 (REC8 meiotic cohesin complex component)
- CA12 (carbonic anhydrase 12)
- TMED2 (transmembrane p24 trafficking protein 2)
- GLS (glutaminase)
- CLDN15 (claudin 15)
- KIFC1 (kinesin family member C1)
- MAP3K20 (mitogen-activated protein kinase kinase kinase 20)
- ZBED1 (zinc finger BED-type containing 1)
- TEX261 (testis expressed 261)
- PRDM14 (PR/SET domain 14)
- MAP3K2 (mitogen-activated protein kinase kinase kinase 2)
- FBXW11 (F-box and WD repeat domain containing 11)
- HTR1B (5-hydroxytryptamine receptor 1B)
- ELOVL6 (ELOVL fatty acid elongase 6)
- RBM48 (RNA binding motif protein 48)
- PATZ1 (POZ/BTB and AT hook containing zinc finger 1)
- PIGA (phosphatidylinositol glycan anchor biosynthesis class A)
- PAFAH1B1 (platelet activating factor acetylhydrolase 1b regulatory subunit 1)
- SCD (stearoyl-CoA desaturase)
- CHKA (choline kinase alpha)
- ACAN (aggrecan)
- N4BP1 (NEDD4 binding protein 1)
- SPTLC1 (serine palmitoyltransferase long chain base subunit 1)
- TCF3 (transcription factor 3)
- NUDT13 (nudix hydrolase 13)
- PITPNA (phosphatidylinositol transfer protein alpha)
- TERT (telomerase reverse transcriptase)
- RAPGEF6 (Rap guanine nucleotide exchange factor 6)
- SPPL2B (signal peptide peptidase like 2B)
- PILRB (paired immunoglobin like type 2 receptor beta)
- C8orf44 (chromosome 8 putative open reading frame 44)
- TRABD (TraB domain containing)
- ELMO2 (engulfment and cell motility 2)
- JRK (Jrk helix-turn-helix protein)
- C3 (complement C3)
- MED27 (mediator complex subunit 27)
- ARRB2 (arrestin beta 2)
- POLD4 (DNA polymerase delta 4, accessory subunit)
- ADAR (adenosine deaminase RNA specific)
- C2CD2 (C2 calcium dependent domain containing 2)
- CETN1 (centrin 1)
- PIP5K1A (phosphatidylinositol-4-phosphate 5-kinase type 1 alpha)
- COMT (catechol-O-methyltransferase)
- LPP (LIM domain containing preferred translocation partner in lipoma)
- GABPB1 (GA binding protein transcription factor subunit beta 1)
- SLC31A1 (solute carrier family 31 member 1)
- GCAT (glycine C-acetyltransferase)
- DDX3X (DEAD-box helicase 3 X-linked)
- CIDEC (cell death inducing DFFA like effector c)
- TPM3 (tropomyosin 3)
- PCIF1 (phosphorylated CTD interacting factor 1)
- COL4A2 (collagen type IV alpha 2 chain)
- THTPA (thiamine triphosphatase)

Decreased expression (97):
- AAAS (aladin WD repeat nucleoporin)
- AACS (acetoacetyl-CoA synthetase)
- ACSL5 (acyl-CoA synthetase long chain family member 5)
- ANKRA2 (ankyrin repeat family A member 2)
- APH1B (aph-1B gamma-secretase subunit)
- ARG1 (arginase 1)
- ASCC1 (activating signal cointegrator 1 complex subunit 1)
- ATP8B1 (ATPase phospholipid transporting 8B1)
- BCL10 (BCL10 immune signaling adaptor)
- BCL7C (BAF chromatin remodeling complex subunit BCL7C)
- CARD9 (caspase recruitment domain family member 9)
- CD248 (CD248 molecule)
- CD2AP (CD2 associated protein)
- CHRNA2 (cholinergic receptor nicotinic alpha 2 subunit)
- CHST2 (carbohydrate sulfotransferase 2)
- CLP1 (cleavage factor polyribonucleotide kinase subunit 1)
- CLPB (ClpB family mitochondrial disaggregase)
- CMAS (cytidine monophosphate N-acetylneuraminic acid synthetase)
- COMMD10 (COMM domain containing 10)
- CSF1R (colony stimulating factor 1 receptor)
- CTAGE9 (CTAGE family member 9)
- CTNNAL1 (catenin alpha like 1)
- CYCS (cytochrome c, somatic)
- DEAF1 (DEAF1 transcription factor)
- DIP2A (DIP2 acetate--CoA ligase A)
- DPF2 (double PHD fingers 2)
- DRAM1 (DNA damage regulated autophagy modulator 1)
- DUSP5 (dual specificity phosphatase 5)
- DYNC1LI1 (dynein cytoplasmic 1 light intermediate chain 1)
- EDAR (ectodysplasin A receptor)
- EHD4 (EH domain containing 4)
- FAHD2A (fumarylacetoacetate hydrolase domain containing 2A)
- FAM111A (FAM111 trypsin like peptidase A)
- FMO4 (flavin containing dimethylaniline monoxygenase 4)
- FTH1P5 (ferritin heavy chain 1 pseudogene 5)
- GAB2 (GRB2 associated binding protein 2)
- GADD45A (growth arrest and DNA damage inducible alpha)
- GATC (glutamyl-tRNA amidotransferase subunit C)
- GPALPP1 (GPALPP motifs containing 1)
- GTF3C5 (general transcription factor IIIC subunit 5)
- HACD2 (3-hydroxyacyl-CoA dehydratase 2)
- INO80D (INO80 complex subunit D)
- IRF2BP1 (interferon regulatory factor 2 binding protein 1)
- ITPKC (inositol-trisphosphate 3-kinase C)
- LINC00339 (long independently transcribed non-coding RNA 339)
- LOC642236
- LONRF3 (LON peptidase N-terminal domain and ring finger 3)
- MAGT1 (magnesium transporter 1)
- MRPL19 (mitochondrial ribosomal protein L19)
- MT1HL1 (metallothionein 1H like 1)
- NFE2L2 (NFE2 like bZIP transcription factor 2)
- OGDH (oxoglutarate dehydrogenase)
- PABPC3 (poly(A) binding protein cytoplasmic 3)
- PCSK7 (proprotein convertase subtilisin/kexin type 7)
- PJA1 (praja ring finger ubiquitin ligase 1)
- PKN1 (protein kinase N1)
- PRKAB2 (protein kinase AMP-activated non-catalytic subunit beta 2)
- PTER (phosphotriesterase related)
- RBM4B (RNA binding motif protein 4B)
- RCBTB2 (RCC1 and BTB domain containing protein 2)
- RPL23AP32 (ribosomal protein L23a pseudogene 32)
- RPRD2 (regulation of nuclear pre-mRNA domain containing 2)
- RPUSD2 (RNA pseudouridine synthase domain containing 2)
- RSF1 (remodeling and spacing factor 1)
- SGTA (small glutamine rich tetratricopeptide repeat co-chaperone alpha)
- SH2B3 (SH2B adaptor protein 3)
- SIRAL2 (SIR2 antiphage like 2)
- SNHG3 (small nucleolar RNA host gene 3)
- SPC25 (SPC25 component of NDC80 kinetochore complex)
- SPON2 (spondin 2)
- SPR (sepiapterin reductase)
- SPX (spexin hormone)
- STAG3L1 (STAG3 cohesin complex component like 1 (pseudogene))
- TAC3 (tachykinin precursor 3)
- TBC1D31 (TBC1 domain family member 31)
- TCTN2 (tectonic family member 2)
- TESK2 (testis associated actin remodelling kinase 2)
- TLE5 (TLE family member 5, transcriptional modulator)
- TMA7 (translation machinery associated 7 homolog)
- TMEM115 (transmembrane protein 115)
- TMEM14A (transmembrane protein 14A)
- TMEM158 (transmembrane protein 158)
- TOB1 (transducer of ERBB2, 1)
- TTF2 (transcription termination factor 2)
- TXNL4B (thioredoxin like 4B)
- UBE2NL (ubiquitin conjugating enzyme E2 N like (gene/pseudogene))
- UBP1 (upstream binding protein 1)
- UBQLN4 (ubiquilin 4)
- UFM1 (ubiquitin fold modifier 1)
- USB1 (U6 snRNA biogenesis phosphodiesterase 1)
- WASHC3 (WASH complex subunit 3)
- ZC3H12A (zinc finger CCCH-type containing 12A)
- ZCCHC8 (zinc finger CCHC-type containing 8)
- ZDHHC13 (zDHHC palmitoyltransferase 13)
- ZNF268 (zinc finger protein 268)
- ZNF33B (zinc finger protein 33B)
- ZNF432 (zinc finger protein 432)
